# CPC006 U937 6H-nicardipine hydrochloride-10.0

Organism: Homo sapiens
Source: Enrichr library LINCS L1000 Chem Pert
Set type: genes differentially expressed after treatment with a drug or compound
Resource: https://clue.io/

Up-regulated or higher (74):
- PARD3 (par-3 family cell polarity regulator)
- USP1 (ubiquitin specific peptidase 1)
- GATA4 (GATA binding protein 4)
- ASRGL1 (asparaginase and isoaspartyl peptidase 1)
- ATF6 (activating transcription factor 6)
- TM9SF3 (transmembrane 9 superfamily member 3)
- CEP57 (centrosomal protein 57)
- CLCNKB (chloride voltage-gated channel Kb)
- TACR1 (tachykinin receptor 1)
- CYP2A7 (cytochrome P450 family 2 subfamily A member 7)
- INTS3 (integrator complex subunit 3)
- FERMT2 (FERM domain containing kindlin 2)
- CHRNA3 (cholinergic receptor nicotinic alpha 3 subunit)
- FMO5 (flavin containing dimethylaniline monoxygenase 5)
- BAHCC1 (BAH domain and coiled-coil containing 1)
- ENDOU (endonuclease, poly(U) specific)
- ANXA2P2 (annexin A2 pseudogene 2)
- PCMT1 (protein-L-isoaspartate (D-aspartate) O-methyltransferase)
- AQP1 (aquaporin 1 (Colton blood group))
- COPS8 (COP9 signalosome subunit 8)
- HTR3A (5-hydroxytryptamine receptor 3A)
- IPPK (inositol-pentakisphosphate 2-kinase)
- USP6NL (USP6 N-terminal like)
- SUPV3L1 (Suv3 like RNA helicase)
- MARS1 (methionyl-tRNA synthetase 1)
- CAPG (capping actin protein, gelsolin like)
- CCDC85C (coiled-coil domain containing 85C)
- CCL18 (C-C motif chemokine ligand 18)
- RELB (RELB proto-oncogene, NF-kB subunit)
- KLF3-AS1 (KLF3 antisense RNA 1)
- CAMLG (calcium modulating ligand)
- XK (X-linked Kx blood group antigen, Kell and VPS13A binding protein)
- CPLX2 (complexin 2)
- ALG12 (ALG12 alpha-1,6-mannosyltransferase)
- TCF20 (transcription factor 20)
- HTR2C (5-hydroxytryptamine receptor 2C)
- ACTG1 (actin gamma 1)
- MYBL2 (MYB proto-oncogene like 2)
- BPIFA1 (BPI fold containing family A member 1)
- LSR (lipolysis stimulated lipoprotein receptor)
- ADAMTS7 (ADAM metallopeptidase with thrombospondin type 1 motif 7)
- DUSP7 (dual specificity phosphatase 7)
- ANXA2P1 (annexin A2 pseudogene 1)
- MPZL1 (myelin protein zero like 1)
- KATNA1 (katanin catalytic subunit A1)
- CTSE (cathepsin E)
- CALR (calreticulin)
- ADGRG1 (adhesion G protein-coupled receptor G1)
- HESX1 (HESX homeobox 1)
- ANK2 (ankyrin 2)
- DOP1A (DOP1 leucine zipper like protein A)
- CST8 (cystatin 8)
- KLHL27 (kelch like family member 27)
- CUL4B (cullin 4B)
- ARID4B (AT-rich interaction domain 4B)
- KCND3 (potassium voltage-gated channel subfamily D member 3)
- NUDT9 (nudix hydrolase 9)
- OGFOD3 (2-oxoglutarate and iron dependent oxygenase domain containing 3)
- EGF (epidermal growth factor)
- ADCY9 (adenylate cyclase 9)
- DDX17 (DEAD-box helicase 17)
- CD163 (CD163 molecule)
- ANKRD12 (ankyrin repeat domain 12)
- CEP76 (centrosomal protein 76)
- ELAVL1 (ELAV like RNA binding protein 1)
- CDK10 (cyclin dependent kinase 10)
- SPAG4 (sperm associated antigen 4)
- ECEL1 (endothelin converting enzyme like 1)
- PPP1CC (protein phosphatase 1 catalytic subunit gamma)
- HSPA1A (heat shock protein family A (Hsp70) member 1A)
- LHCGR (luteinizing hormone/choriogonadotropin receptor)
- PLA2G2E (phospholipase A2 group IIE)
- GPER1 (G protein-coupled estrogen receptor 1)
- ANAPC5 (anaphase promoting complex subunit 5)

Down-regulated or lower (63):
HLF, SMIM2, APOE, SUB1, HOXA6, MRPL24, DAXX, CLDN7, FAM135A, GFAP, ABCF3, RBPJ, IL6ST, ATXN7L1, CAST, ANK1, GAR1, HNRNPL, DHRS2, ZSCAN2, KIR3DL3, HDC, PLXNA1, GALR2, WBP1L,
DOCK6, BNC2, EPHA7, SKP1, HPCAL4, BMP3, EDNRA, EPHX2, P2RY14, APC, DVL2, RBCK1, NR3C1, ADRB3, TIMCC, ZWILCH, BBS10, DENR, APC2, ARL2BP, IER3, FBLN5, DUSP10, UBE3C, B9D2,
GM2A, EEF1D, XPNPEP2, ST3GAL5, ZSCAN18, ICAM1, PDGFRL, MTMR2, CDK6, CELSR1, DLEC1, NPAS2, TRMT5
